Set: Microglia-enriched Genes PMID25700174
Species: Homo sapiens
Database: Enrichr library HDSigDB Human 2021
Study: PMID:25700174
Set type: gene signatures collected for Huntington's disease research
Resource: https://www.hdinhd.org/

Genes (434):
MKI67, TASL, P2RX7, RGS2, NINJ1, REL, SNX2, IL16, CD36, P2RY6, NCKAP1L, H2AC4, PLD4, C3AR1, CASS4, CCL4L2, HPS3, WDFY4, ADRB2, DRAM1, DCLRE1C, MPP1, CXCL3, LILRA2, FNDC3A,
UAP1L1, SYCP3, RENBP, PIK3CG, HACD4, PKN1, CFHR3, MPEG1, ARHGAP30, TNFRSF1B, PAOX, CLCN5, IRF8, TLN2, MTR, CSF3R, LILRA4, SLC15A3, MSR1, CCL4L1, PLAGL2, C1QA, FCN2, PYHIN1, NPL,
TMEM106A, ARHGAP17, CD48, HPGDS, TNFRSF11A, UGT1A5, RAB39A, DOCK2, LILRB5, HEXB, TMEM119, ADAM33, KHK, RGS1, RRP1B, RAB8B, SUSD1, POLA1, BLVRB, RAB43, RNASEL, FCGR1BP, CTSD, HCK, UGT1A3,
VCAN, NCF2, CXCL2, NUAK2, LYZ, NNT, H2BC5, BCL2A1, RHOH, GNPDA1, RILPL2, HK3, LILRB1, LILRA3, FCGR2C, PTPN6, ADA, CLEC6A, ZSWIM6, STAB1, APOBEC1, CCL8, UGT1A9, SLC16A6, LILRA6,
ARRB2, TRIM21, NCF1B, EGR2, RNF19B, PARVG, CD53, PLAU, STK3, TIPE2, FMO5, DSN1, SERPINB8, CXCL10, SNX5, MBNL1, CD200R1L, FCER1G, BID, SLC7A7, TFEC, MTHFS, CAMK1, IFI27L2, SP110,
NFXL1, DTX2, MNDA, SLAMF9, CFP, C1QC, SCPEP1, MAN2B1, PPCDC, GNS, RAB32, ARHGAP45, UGT1A8, TWF1, PTPN18, PYROXD2, CD86, CLEC4C, PMF1-BGLAP, CH25H, PF4, FNIP2, SRGAP2, CTSB, HMOX1,
IL10RA, DNASE2, ZNF710, NFAM1, FCN1, HK2, CD163, IL4R, PF4V1, LYVE1, CCL4, LCP2, STAG3, PGAP6, FGD2, HAVCR2, ALOX5AP, PACSIN2, P2RX4, CCL2, SIGLEC6, FBXW4, FOLR2, EHD1, SASH3,
UGT1A7, FCRL2, MKNK1, EBI3, BIN2, MARCKS, ALOX5, TLR7, OSBPL11, NRROS, CCR5, ITGAM, UGT1A6, ABCC3, ZC3H12C, CREG1, PLCG2, CCR1, WSB1, RPL35A, MIDEAS, CTSS, NLRP3, RP2, APH1B,
CLEC4A, P3H2, DHDH, FERMT3, CXCL1, ADGRE1, MCFD2, CD300C, HCLS1, TMEM273, SUSD3, P2RY12, CCL3L1, MOCOS, NDST2, DOCK8, CCL7, MAP3K14, IKZF1, AIM2, CRADD, BMP2, TBXAS1, CCDC50, GINS2,
SLFN12L, IL1B, CX3CR1, EPSTI1, CSK, LAT2, BLNK, FTL, CYSLTR1, FAU, MAML1, WWP1, LST1, FCGR2B, SH3BP1, NFATC2, MS4A6E, MASP2, MS4A7, NFKBID, IFI27, CD37, SGPL1, TSLP, F13A1,
SKAP2, HVCN1, LAIR2, SCEL, CRYL1, RCAN1, RAB3IL1, LAPTM5, UGT1A10, RPLP1, AIF1, CLEC10A, IL1A, PDE3B, EHD4, MTERF1, CYBB, PIK3CD, LILRA1, SHCBP1, CEBPA, SLC37A2, CLEC5A, NAGPA, DAB2,
UGT1A4, JADE2, MFSD1, SSH2, AMDHD2, CAPN3, ITSN1, TNF, CYTH4, BTK, DENND1C, ARHGAP11A, H2BC13, IFI27L1, HPGD, DAZAP2, CTSC, FRRS1, EML3, GMFG, SGSH, APAF1, CD33, CCL24, IL18BP,
HLA-DQA2, ABCA9, TYMS, SLFN12, ABCB1, LAIR1, RBPJ, LRP6, CXCL16, TMEM86A, SPIDR, IRAG2, CD68, LPXN, IGSF6, C5AR1, ETFBKMT, TYROBP, ANGPTL7, H2AC8, SLC9A9, LY96, TREM2, TGFBI, CCL18,
AP1B1, MLXIPL, PMF1, TAGAP, GPR183, KDM2B, CCL3, COTL1, NCF4, CCL3L3, GDF15, MAPKAPK2, IER5, PXN, CD200R1, SYK, IRF5, CD300A, SLC2A5, FOLR3, VAV1, ADCY7, MS4A6A, DSE, MAF,
UNC93B1, H2BC18, ARHGAP19, INPP5D, AGO4, LY86, P2RY13, RAD51AP1, ZNF274, LGMN, CD14, SPI1, CSF1R, CD83, JMJD1C, SH2B2, CFHR4, PLEK, IRAK4, LYL1, PYCARD, MAN1C1, CASP4, GPR65, ETHE1,
GALNT12, GLMP, SLA, TMCO4, NCF1, BLVRA, CASP5, SELPLG, ITGB2, C1QB, ARHGAP4, NCF1C, TGFBR1, AHR, DENND1B, ACP5, LCP1, TUFT1, LILRB2, CMAHP, CCDC88B, SH2B3, NHLRC3, CASP1, TLR2,
MYO1F, CENPF, GPX3, ORAI1, HEXA, NCOA3, PTAFR, CGAS, PIK3R5, CCL23, CD84, TUBB6, CNTRL, PLA2G15, CTSZ, ARSB, MILR1, CCDC9, HLA-DQA1, RAC2, TNFSF9, PNRC1, CCL15, LILRA5, GRN,
ABHD15, FCGR1A, EVI2B, MRC1, SLC38A6, GDPD3, FCGR2A, GPR160, GPR34
